Organism: Homo sapiens
Source: Harmonizome dataset CMAP Signatures of Differentially Expressed Genes for Small Molecules
Set type: small molecule perturbation
Association: gene-small molecule associations by differential expression of gene following small molecule perturbation
Measurement: gene expression by microarray

Increased expression (100):
- AAGAB (alpha and gamma adaptin binding protein)
- ABHD6 (abhydrolase domain containing 6, acylglycerol lipase)
- AGGF1 (angiogenic factor with G-patch and FHA domains 1)
- ATP8B2 (ATPase phospholipid transporting 8B2)
- CAMK2G (calcium/calmodulin dependent protein kinase II gamma)
- CCR4 (C-C motif chemokine receptor 4)
- CD93 (CD93 molecule)
- CEACAM6 (CEA cell adhesion molecule 6)
- CFAP410 (cilia and flagella associated protein 410)
- CFLAR (CASP8 and FADD like apoptosis regulator)
- CHKB (choline kinase beta)
- CLMN (calmin)
- CLU (clusterin)
- CORO7 (coronin 7)
- CTSF (cathepsin F)
- DAPP1 (dual adaptor of phosphotyrosine and 3-phosphoinositides 1)
- DNMT3A (DNA methyltransferase 3 alpha)
- EFNB3 (ephrin B3)
- EPOR (erythropoietin receptor)
- EZH1 (enhancer of zeste 1 polycomb repressive complex 2 subunit)
- F2R (coagulation factor II thrombin receptor)
- FAAH (fatty acid amide hydrolase)
- FADS2 (fatty acid desaturase 2)
- FOXRED2 (FAD dependent oxidoreductase domain containing 2)
- GADD45G (growth arrest and DNA damage inducible gamma)
- GALT (galactose-1-phosphate uridylyltransferase)
- GDPD5 (glycerophosphodiester phosphodiesterase domain containing 5)
- GFER (growth factor, augmenter of liver regeneration)
- GIT2 (GIT ArfGAP 2)
- GSTM1 (glutathione S-transferase mu 1)
- H1-3 (H1.3 linker histone, cluster member)
- HDGFL3 (HDGF like 3)
- HDLBP (high density lipoprotein binding protein)
- HIRA (histone cell cycle regulator)
- HIVEP3 (HIVEP zinc finger 3)
- ICAM1 (intercellular adhesion molecule 1)
- IL17RA (interleukin 17 receptor A)
- IL27RA (interleukin 27 receptor subunit alpha)
- INO80D (INO80 complex subunit D)
- IPO5 (importin 5)
- IQCK (IQ motif containing K)
- ITGB1 (integrin subunit beta 1)
- JCAD (junctional cadherin 5 associated)
- JMJD4 (jumonji domain containing 4)
- KCNAB1 (potassium voltage-gated channel subfamily A regulatory beta subunit 1)
- KCTD2 (potassium channel tetramerization domain containing 2)
- KLK5 (kallikrein related peptidase 5)
- KPTN (kaptin, actin binding protein)
- LIG3 (DNA ligase 3)
- LLGL1 (LLGL scribble cell polarity complex component 1)
- LRRC41 (leucine rich repeat containing 41)
- MAP4 (microtubule associated protein 4)
- MARK4 (microtubule affinity regulating kinase 4)
- MED16 (mediator complex subunit 16)
- MPP2 (MAGUK p55 scaffold protein 2)
- MSI1 (musashi RNA binding protein 1)
- MTAP (methylthioadenosine phosphorylase)
- MTRF1L (mitochondrial translation release factor 1 like)
- MUC3A (mucin 3A, cell surface associated)
- MYL4 (myosin light chain 4)
- NCAPH2 (non-SMC condensin II complex subunit H2)
- NEK11 (NIMA related kinase 11)
- NF2 (NF2, moesin-ezrin-radixin like (MERLIN) tumor suppressor)
- NFYA (nuclear transcription factor Y subunit alpha)
- NLE1 (notchless homolog 1)
- NR4A1 (nuclear receptor subfamily 4 group A member 1)
- NRG2 (neuregulin 2)
- PADI1 (peptidyl arginine deiminase 1)
- PBXIP1 (PBX homeobox interacting protein 1)
- PDK2 (pyruvate dehydrogenase kinase 2)
- PDLIM7 (PDZ and LIM domain 7)
- PEX26 (peroxisomal biogenesis factor 26)
- PFKFB2 (6-phosphofructo-2-kinase/fructose-2,6-biphosphatase 2)
- PI4K2A (phosphatidylinositol 4-kinase type 2 alpha)
- PIP5K1A (phosphatidylinositol-4-phosphate 5-kinase type 1 alpha)
- PLK3 (polo like kinase 3)
- PPIA (peptidylprolyl isomerase A)
- PPP4R4 (protein phosphatase 4 regulatory subunit 4)
- PREX2 (phosphatidylinositol-3,4,5-trisphosphate dependent Rac exchange factor 2)
- PSG9 (pregnancy specific beta-1-glycoprotein 9)
- PSTPIP2 (proline-serine-threonine phosphatase interacting protein 2)
- RHBG (Rh family B glycoprotein)
- RNF126P1 (ring finger protein 126 pseudogene 1)
- S100A4 (S100 calcium binding protein A4)
- SAMD9 (sterile alpha motif domain containing 9)
- SERPINA5 (serpin family A member 5)
- SLC16A10 (solute carrier family 16 member 10)
- SLC34A2 (solute carrier family 34 member 2)
- SOCS2 (suppressor of cytokine signaling 2)
- SYNC (syncoilin, intermediate filament protein)
- TBL1Y (transducin beta like 1 Y-linked)
- THAP3 (THAP domain containing 3)
- TIMM8A (translocase of inner mitochondrial membrane 8A)
- TMT1A (thiol methyltransferase 1A)
- TRBC1 (T cell receptor beta constant 1)
- TRD (T cell receptor delta locus)
- WSCD1 (WSC domain sialate O sulfotransferase 1)
- WWP2 (WW domain containing E3 ubiquitin protein ligase 2)
- ZC3H3 (zinc finger CCCH-type containing 3)
- ZNF609 (zinc finger protein 609)

Decreased expression (95):
- ARHGAP11A (Rho GTPase activating protein 11A)
- TRAF3 (TNF receptor associated factor 3)
- ANKEF1 (ankyrin repeat and EF-hand domain containing 1)
- HARS2 (histidyl-tRNA synthetase 2, mitochondrial)
- IFI6 (interferon alpha inducible protein 6)
- TRAPPC14 (trafficking protein particle complex subunit 14)
- MMP9 (matrix metallopeptidase 9)
- DYNC2H1 (dynein cytoplasmic 2 heavy chain 1)
- KPNA4 (karyopherin subunit alpha 4)
- SPANXC (SPANX family member C)
- FAM50B (family with sequence similarity 50 member B)
- TRAF6 (TNF receptor associated factor 6)
- ZNF408 (zinc finger protein 408)
- HSPA2 (heat shock protein family A (Hsp70) member 2)
- OR7E47P (olfactory receptor family 7 subfamily E member 47 pseudogene)
- AIDA (axin interactor, dorsalization associated)
- TSPAN1 (tetraspanin 1)
- MCRS1 (microspherule protein 1)
- EGLN2 (egl-9 family hypoxia inducible factor 2)
- SDF2 (stromal cell derived factor 2)
- SLC26A2 (solute carrier family 26 member 2)
- TSPYL2 (TSPY like 2)
- MPI (mannose phosphate isomerase)
- KLHL36 (kelch like family member 36)
- TESK1 (testis associated actin remodelling kinase 1)
- GRB2 (growth factor receptor bound protein 2)
- MAP3K20 (mitogen-activated protein kinase kinase kinase 20)
- ACAD8 (acyl-CoA dehydrogenase family member 8)
- CYP27B1 (cytochrome P450 family 27 subfamily B member 1)
- STK16 (serine/threonine kinase 16)
- GPS2 (G protein pathway suppressor 2)
- COQ6 (coenzyme Q6, monooxygenase)
- C5 (complement C5)
- GPRC5C (G protein-coupled receptor class C group 5 member C)
- PMM1 (phosphomannomutase 1)
- CBX7 (chromobox 7)
- RCOR3 (REST corepressor 3)
- CCDC170 (coiled-coil domain containing 170)
- CHST12 (carbohydrate sulfotransferase 12)
- AP1AR (adaptor related protein complex 1 associated regulatory protein)
- LINS1 (lines homolog 1)
- PPM1G (protein phosphatase, Mg2+/Mn2+ dependent 1G)
- IFT81 (intraflagellar transport 81)
- CARD8 (caspase recruitment domain family member 8)
- XRCC3 (X-ray repair cross complementing 3)
- IRF9 (interferon regulatory factor 9)
- NMRK1 (nicotinamide riboside kinase 1)
- IMPACT (impact RWD domain protein)
- CDC73 (cell division cycle 73)
- VCPKMT (valosin containing protein lysine methyltransferase)
- ETAA1 (ETAA1 activator of ATR kinase)
- SMPDL3B (sphingomyelin phosphodiesterase acid like 3B)
- DHX8 (DEAH-box helicase 8)
- SPHK1 (sphingosine kinase 1)
- C10orf88 (chromosome 10 open reading frame 88)
- SUSD6 (sushi domain containing 6)
- GLI3 (GLI family zinc finger 3)
- CCNJ (cyclin J)
- PRICKLE3 (prickle planar cell polarity protein 3)
- IGFLR1 (IGF like family receptor 1)
- CSGALNACT2 (chondroitin sulfate N-acetylgalactosaminyltransferase 2)
- SMYD5 (SMYD family member 5)
- SPATA7 (spermatogenesis associated 7)
- AREL1 (apoptosis resistant E3 ubiquitin protein ligase 1)
- PLD3 (phospholipase D family member 3)
- CDT1 (chromatin licensing and DNA replication factor 1)
- MEIS2 (Meis homeobox 2)
- PALS1 (protein associated with LIN7 1, MAGUK p55 family member)
- PARPBP (PARP1 binding protein)
- BCORL1 (BCL6 corepressor like 1)
- DDX31 (DEAD-box helicase 31)
- PPOX (protoporphyrinogen oxidase)
- GMPPB (GDP-mannose pyrophosphorylase B)
- COPS7B (COP9 signalosome subunit 7B)
- STARD13 (StAR related lipid transfer domain containing 13)
- BEX4 (brain expressed X-linked 4)
- FHOD1 (formin homology 2 domain containing 1)
- GMCL1 (germ cell-less 1, spermatogenesis associated)
- LRP5 (LDL receptor related protein 5)
- NDST2 (N-deacetylase and N-sulfotransferase 2)
- REPS2 (RALBP1 associated Eps domain containing 2)
- RNF121 (ring finger protein 121)
- RP2 (RP2 activator of ARL3 GTPase)
- TBCC (tubulin folding cofactor C)
- EEF1AKMT3 (EEF1A lysine methyltransferase 3)
- UAP1L1 (UDP-N-acetylglucosamine pyrophosphorylase 1 like 1)
- CRYL1 (crystallin lambda 1)
- TNRC6B (trinucleotide repeat containing adaptor 6B)
- ABLIM3 (actin binding LIM protein family member 3)
- GAA (alpha glucosidase)
- NDE1 (nudE neurodevelopment protein 1)
- PHGDH (phosphoglycerate dehydrogenase)
- PCOLCE2 (procollagen C-endopeptidase enhancer 2)
- AEN (apoptosis enhancing nuclease)
- MACO1 (macoilin 1)

Gene list: ioversol-5326
